# CPC004 PC3 24H-gw 1929-10.0

Organism: Homo sapiens
Source: Enrichr library LINCS L1000 Chem Pert
Set type: genes differentially expressed after treatment with a drug or compound
Resource: https://clue.io/

Up-regulated or higher (52):
ACAA2 ACTL7A ADRA1A ANKRA2 ASB4 ATF1 ATP2B3 ATP6V1E1 BBS4 CAPRIN1 CAPZA2 CCND2 CORO1A CRIM1 CRKL CTNNAL1 DDR1 DKK3 DPF2 DYNC1LI2 ECPAS EPS8 ERG HEMK1 HNRNPH3
HOMER2 IL16 IL27RA IQSEC3 ITGB3 KAT7 KHDRBS3 NPBWR2 NPY4R NR2F6 NRF1 NRXN2 OXA1L PMP22 PNLIPRP2 PRY PTPRC RARB RPA2 RRAGA SMNDC1 SNRPD3 SPEN ST3GAL6 VAV3
ZKSCAN5 ZNF451

Down-regulated or lower (16):
SLC25A16, CAPN10, FTSJ1, CAP2, DR1, AP3D1, CLOCK, CCT8, SLC5A6, GNL3L, GORASP2, CCND1, CHD8, TRIM2, RINT1, BAHD1
